MEK_OE_GDS1925_165_human_Estrogen receptor (ER) alpha positive MCF-7 breast cancer cells
Homo sapiens, Harmonizome dataset GEO Signatures of Differentially Expressed Genes for Gene Perturbations

Study: GDS1925
Link: http://www.ncbi.nlm.nih.gov/geo/query/acc.cgi?acc=GDS1925
Set type: gene perturbation
Association: gene-gene associations by differential expression of gene A following perturbation of gene B
Measurement: gene expression by microarray

Increased expression (244):
EGLN3 GPX3 ADIPOR1 CYP1B1 MC1R PAPPA2 VGLL1 BTN3A3 RCN1 RDX HSPB3 HOPX PGAP6 FLVCR2 ZYX DAZAP2 GALNT10 ERF OLAH IFT54 LOC254896 CCNJL GRAMD2B RAB15 TNP1
PKIA MALL AGTR2 CAST UPK3B OPN3 AKR1B10 LHX5 MEF2C FCN1 LHFPL6 CSF2RB WNT11 KRT81 TLR5 POLDIP2 DUSP4 ZNF277 PXN H2BC15 ABCG1 PRPSAP1 PRPSAP2 IRX4 TNS3
ADGRL2 KLF4 ATG10 ABCG2 TUBB2A MTF1 CKAP4 ST6GALNAC2 GABBR2 PTH2R MARCKS SULF1 CYP2B6 RBPJL ST3GAL1 HLA-G N4BP2L1 SOD3 RIBC2 BACE2 KLRA1P ACVR2B LIMCH1 STK32B TRDN
TARBP2 ARAP1 NRXN1 CSGALNACT1 AQP3 PP14571 CIITA COL5A2 TIMP3 ADD1 SPTBN5 NFATC1 IGFBP4 SCD LRP8 MAGEB3 SASH1 NME4 RIMS2 LRP5 ZBTB7A EPAS1 FSTL1 KCTD14 ZNF440
PDK4 TTC9 G6PD SGPP1 TXK PTH MAOA CEACAM5 ZFPM2 ACTN1 ZNF257 FBXL14 NQO1 ARHGDIA CLEC5A KCNJ8 TIMP2 CXCL5 CXADR PRKCH TNFRSF11B SMG1 ABCC3 F2RL1 UFSP2
RBMS1 MIF TUBG2 NPC2 PTOV1 SH3GLB2 ABCC4 SCN5A OVGP1 NT5DC2 CAMK2N1 PLPPR3 GUCY1B1 BEST2 LOXL1 SLIT3 NKX2-5 FADS2 GNE SLC2A10 CCKBR CST3 TXNRD1 BCAM SLC4A10
SPTBN2 PPARG GRIA1 CLDN9 SGCE SYNE1 FGFR3 ADAM2 CHRD PEG10 CAPN1 PDCD1 FADS1 PHF7 OR2J3 LAMC1 ASPH TNFRSF21 ALDH3A1 HAB1 IGF2BP2 GSDMD HEY2 LAD1 AKT1
ALDH1A3 PTPRCAP FPR2 GDF15 SLC9A6 CDX4 MUC5B MAN1A1 CLEC3B CDC42BPB FOXI1 PLP1 PGD SPARC MPZL2 EPHX1 OTULINL CLMN ATXN1 RREB1 AKR1C3 UGT2B4 BMP15 METRN EREG
MAP3K9 SOX21 AKR1C2 PTPRE SCCPDH ZNF250 GATM PTGFR KPTN ENO2 TGFBI ITIH5 CEACAM6 ARHGDIB DBNDD1 CXCR4 MYO1D LOC100507397 CADPS2 CHRNE GALNT12 DNAAF11 S100A6 NOS1 UPK2
WT1-AS PTGER4 FERMT2 TRIM16 SLC12A2 PLPP1 CCL18 CACNA1D LYPD3 MTHFD2L SDCBP RAI2 ACRV1 PVALB S100P EPHA2 FOXN2 GSTT2 MICAL1

Decreased expression (221):
FOXH1, GH1, CDV3, ELAPOR1, PAK1IP1, SCEL, H2AC15, ATF1, SPEG, CCN5, RLN1, SLC26A2, TPD52L1, IFI44, SLC39A6, CNTFR, WAS, ZC3H7B, ADH6, LIG3, TNIP3, ESPN, ADAMTS8, RMND1, MSH6,
H1-2, ZNF146, KRT38, TTC38, NKX2-1, OAS1, EGR3, WDR62, SMCHD1, SMPDL3A, KCNK1, ALOX5, ZNF343, TREX2, CFAP70, NRIP1, DDX60, KCNJ16, RIMS1, KCTD3, ZNF135, COL4A1, ASS1, POU2F3, UBA3,
H2BC12, PCSK1, PRKAR2B, PDZK1, GPR176, FTO, GAST, MGP, PRPF38B, CSTA, MYLK, MYB, AGL, NARS1, DUOX1, CD19, SHTN1, EEA1, TMEM183A, KIF5C, ST6GALNAC5, ZNF345, IFITM1, RPRD1A, HERC6,
B3GNT4, CSNK1G2, IGFBP1, POU6F1, ARMCX3, DRC3, IL11, STXBP3, AQP7, CLCA1, GLRA2, PGR, F13B, RORB, ASCL1, CACNA1S, GREB1L, H2BC21, IFI35, TCN1, IRF7, ANKH, CELSR2, AGBL2, WIPI2,
ARMCX1, RAB40AL, GSTM3, AKR1B1, STAT1, COLEC10, XYLB, GPR88, DYSF, NEFM, UBE2E1, COQ7, ITPRID2, TMCC2, TLL2, TBX1, ANKHD1, PECAM1, MOCOS, ISG15, MYC, IFIT1, SIM1, TM4SF1, VANGL1,
PCSK5, RIGI, POLI, ADAR, PAPPA, GREB1, THAP4, TMSB10, UBE2L6, RFXAP, IL7, IFNA8, IRF9, H2BC9, H2AC6, LRIG1, RNFT1, ANXA9, GPD2, IFIH1, A4GALT, ELOVL6, ID2, LY6G6D, BMX,
ANKS1B, RUNDC3A, ZNF674, COPZ2, HSPB8, LSM6, ITGAM, SLC13A3, SPON1, TOP2B, SLC6A14, IFRD1, DTNA, NPY1R, AUTS2, POSTN, PTENP1, LOC57399, TRMT11, PDE10A, CD244, ADAM18, QPRT, AP1S1, GFRA1,
H2BC5, IFI27, RASGRP1, FABP5, BST2, MYBL1, H2BC12L, NUPR1, ZZEF1, PDE12, ZNF107, MMP3, REG1A, HOXD1, THBS1, AMIGO2, CYP2C19, SYN3, BCAS2, HMGN4, IFI6, OAS3, MYL2, CAMKV, CD209,
GRM7, IFNA10, SLC17A9, USP18, H2BC6, H2BC8, MTIF2, SGCG, H3C10, DSCC1, RHOBTB3, TUBA3C, BRDT, HOXD11, LSM7, C1RL, ABCA12, CRISP2, MSMB, IFI44L, RNLS
